Organism: Homo sapiens
Source: Enrichr library Sciplex Drug Perturbation Signatures 2025
Set type: genes differentially expressed after treatment with a drug or compound
Resource: https://jaspar.elixir.no/

Up-regulated or higher (500):
ABCB8 ABCC2 ABHD12 ACLY ACO1 ACSL3 ACSL4 ACTG1 ACTN4 ACTR1A ADAM15 ADCY9 AFMID AGPAT3 AGPS AHCTF1 AHCYL1 AHNAK2 AKR1B1 AKR1B10 AKR1C1 AKR1C2 AKR1C3 ALDH3A1 ALG12
ANKRD11 ANKRD26 ANXA1 ANXA11 ANXA2 ANXA4 AP1G1 AP2M1 AP2S1 APRT AREL1 ARHGAP18 ARHGEF1 ARL15 ARL4C ARPC3 ARPC4-TTLL3 ATG7 ATP13A3 ATP1B1 ATP2B1 ATXN10 AUP1 B4GALT5 BAZ1A
BCL2L1 BIRC6 BORCS5 BPNT2 BPTF BRIP1 BTBD10 CAAP1 CACNA2D1 CAMK2D CANX CAPN2 CAPNS1 CAVIN1 CBFA2T2 CCDC47 CCDC93 CD151 CD24 CD2AP CD44 CD63 CDK2AP2 CDK8 CELF1
CEP128 CEP290 CGGBP1 CHD4 CKAP4 CLN6 CLPTM1 CLTA CLTC CLU CMIP CMTM4 CMTR1 COG8 COL26A1 COMMD1 CORO1B CORO1C COX4I1 COX5A COX6A1 COX8A CPEB2 CPLX2 CPNE4
CREG1 CRTAP CSDE1 CSE1L CSNK1G1 CSNK1G2 CSPP1 CTNNBL1 CTSL CUL4B CXXC1 CYP2S1 DAG1 DCBLD2 DEF8 DHRS3 DIP2C DMXL2 DNAJC5 DNAJC9 DNM3 DNMT1 DOCK5 DPYSL2 DSPP
DST DSTN DUT ECT2 EDEM3 EEF1B2 EIF3G EIF3H EIF3I EIF5B ELOVL2 EML2 ENO1 EPHX1 EPN1 ERC2 ERCC6L2 EVA1C EXOSC10 EXTL3 FADS2 FAF1 FAM120A FAM120AOS FAM120B
FAM81A FAT1 FBXL5 FBXO17 FLRT3 FLYWCH1 FTH1 FTL FXR2 G6PC3 GAPDH GATAD2B GCLC GCLM GCN1 GFOD1 GLIS3 GNB1 GNB2 GNL3 GNPDA1 GPBP1L1 GPC1 GPD2 GPR135
GRID1 GSPT1 GSTP1 GTF2A2 GTF3C1 H2AZ2 H3-3B HACD3 HADHA HARS1 HDGF HECTD1 HIBADH HIF1A HLA-E HMGCS1 HMOX1 HNF1A HNRNPH1 HNRNPK HOMER1 HSP90AA1 HSP90AB1 HSPD1 HSPH1
IDH1 IDH3B IGF2BP1 IGF2BP3 IGFBP3 INSIG1 IQCK IRAK1 IRF2BP2 ITGAV ITGB1 ITGB5 JOSD1 JUP KANSL1 KCMF1 KDELR1 KDM4C KIF5B KLHDC4 KPNA1 KPNA4 KRIT1 KRT18 KRT19
KRT8 KRT81 KTN1 LARS2 LIMK1 LIN54 LMAN2L LMNA LMNB1 LOC112694756 LRP10 LRPAP1 LYPLA1 MAP3K21 MAP4 MAP7 MARK3 MBD4 MBOAT7 MCM10 MESD METTL15 MGST1 MIS18BP1 MKKS
MLEC MLF1 MLH3 MMP28 MMS22L MNT MPG MPZL1 MRFAP1 MRPS25 MTDH MTERF1 MTHFD1L MTUS1 MUSK MYL12B MYO10 MYO18A MYO1E NAA15 NAA25 NAMPT NCAPH NCLN NDUFS4
NEK4 NF1 NFE2L2 NFU1 NHLRC2 NIPSNAP2 NKTR NLN NME1 NME4 NOC2L NOL10 NOP56 NPEPPS NR6A1 NSFL1C NUAK2 NUCKS1 NUMA1 OAZ2 OCIAD1 OSBPL1A OSBPL3 OSGIN2 OST4
OTUD7B OXR1 P4HB PABPC1 PARD3 PARP1 PBK PBX1 PCM1 PEAK1 PERP PFN1 PHGDH PIK3C2A PILRB PKM PLCXD3 PLD5 PLEKHA6 PLK1 POLG2 POLR2A POLR2L POTEF PPARG
PPIB PPM1G PPP1CA PPP1CC PPP1R12C PPP3CA PPP6R1 PRDX1 PRIM2 PRKAG2 PRKAR2A PRKDC PRRC2B PRRC2C PSMA4 PSMB3 PSMC4 PTGS2 PTMS PTPN11 PTPN14 PUM3 PYGB QRICH1 QTMAN
RAB10 RAB1B RAB3B RAB7A RAD18 RBM15 RBM39 RCC1L RECQL REEP3 RFWD3 RHOC RNASEH1 RNF139 RNF213 RNFT2 ROCK2 RPL13A RPL27 RPL27A RPL6 RPLP0 RPS18 RPS27 RRM1
RTN4 S100A10 S100A4 S100A6 SAMD1 SCD SCFD2 SDF4 SEL1L SEPHS1 SEPTIN9 SERGEF SERPINE1 SET SHKBP1 SIN3A SLC1A5 SLC22A23 SLC25A11 SLC25A3 SLC25A43 SLC35B4 SLC35E3 SLC39A7 SLC52A2
SLC7A11 SLC7A5 SLC9A2 SMARCC2 SMIM14 SMOX SMYD3 SNRPA SNRPB SOX4 SOX9 SPINT2 SQSTM1 SREBF1 SRRM2 SRSF10 SRSF4 ST3GAL1 STAM STAT3 STRN3 STX8 SYT1 TACC1 TAF1
TALDO1 TANGO6 TBC1D9 TCF7L2 TEAD1 TFG TGFBR2 THADA THOC5 TIMM50 TKT TLN1 TM4SF20 TM7SF3 TMCC1 TMED3 TMEM127 TMEM167A TMEM43 TMF1 TMX3 TNPO1 TNPO3 TNS3 TOR1AIP2
TPD52 TPT1 TPX2 TRAPPC1 TRIM56 TRIP12 TRPM7 TTC39C TUBA1B TUBB UBA52 UBB UBE2E2 UBE4B UBL4A UBTF UGDH ULK2 UNC45A USP12 USP13 USP32 VAC14 VARS1 VASP
VAV3 VDAC1 VGLL4 VKORC1L1 VMP1 VPS72 WASF2 WWC1 XPO5 YLPM1 YME1L1 YY1 YY1AP1 ZBTB1 ZBTB38 ZDHHC5 ZEB1 ZFAND3 ZFHX3 ZFR ZFX ZMIZ1 ZNF142 ZNF507 ZRANB3

Down-regulated or lower (500):
INO80 MED13L HNRNPU NT5C2 FNDC3B RAB5A THSD7A TJP1 ARHGAP26 SHANK2 PTPRJ KIFC3 PTCD3 RHPN2 GPATCH8 RPS7 RPS2 FILIP1 DNM2 PUM2 GRAMD1B IMMP2L FBXW7 ATM HEATR5B
AKAP13 LAMA5 FCGBP FBXL20 MDM2 PAWR PGRMC2 ZNF644 PRKCA RAP1GAP2 KPNB1 TANC2 SLC25A13 MAP4K3 CYSTM1 APPBP2 FAM107B CPLANE1 FOXP1 SUCLG2 PRKCE ASH1L DGKD PTPN9 ZSWIM5
ACTN1 ATXN1 TTC3 HIP1 SDCCAG8 PROC TMOD3 FA2H MAML3 PCMTD1 CCND1 GNB5 TRA2A XPO1 USP22 CCDC57 ACIN1 PSD3 PHF20 SYNRG STK39 OGT DCAF6 NCOR2 PRC1
VPS53 AUH ABCC3 CDKAL1 RSPO3 SAV1 FOSL1 PDE7B TGOLN2 CYTH3 RHOBTB3 TPM1 AGR2 CSTPP1 RALY WWC3 CATSPERB ERBIN ELMO1 SLA2 PDIA5 PARD3B MICU1 NFIA FNBP4
HIPK2 FN1 FHIT TBC1D8 KLHL5 LIMCH1 KIAA0319 PCED1B RNASE1 PPP2R2D ADD3 PTGR1 RPRD2 GRAMD1A LGR4 MVP MORF4L1 FAF2 RPLP2 ARFGEF2 NBAS ARB2A CDK19 DHTKD1 FUBP1
TMTC2 JPT1 APBB2 RPL12 SREK1 CCNYL1 MLLT10 FAM13A PAFAH1B2 DYNC1H1 RNF4 WTAP PRKD2 ICE2 SOCS4 DIAPH2 KIF13B ARHGEF3 HMGA2 PLEKHA5 WAC PAFAH1B1 SOS1 ZZZ3 ACTR3
RSL1D1 NQO1 FOXK1 ANKRD17 DNAJB14 ZNF618 SLC12A2 TLK2 SSH2 OSBPL10 LGALS12 ATXN3 SENP6 DHDDS BCAS1 BEND7 USP36 CENPE CRTC3 NCOR1 NIBAN2 ITSN2 EGFR NUP214 ARID4B
PDE10A ZNF652 JMJD1C R3HDM1 UBAP2 OPHN1 PHKB EPS8 UBE2D2 RERE PLCB1 ZNF518A POM121C MDN1 KRT7 NPRL3 KDM2A NCOA3 DENND4A ZNF638 ASPH RASSF3 PDE3A N4BP2L2 UBA2
DPH6 MEIS2 THSD4 AQR MKLN1 RC3H1 AFF4 ZFAND6 GPCPD1 CEMIP2 PDIA6 ARID2 SIPA1L3 UNC5D PCDH9 GLI2 PRTG WIPF1 CENPF SMG7 HSPA9 USP48 LSM14A SPTBN1 EHBP1
PRKCSH DIS3L2 RABGAP1L ACBD6 ATRN TACC2 PCSK6 MLLT3 BLTP1 USP34 RNF121 ADAM10 RALGAPA2 ANKIB1 RFX7 NOVA1 UHRF2 LARGE1 UNC13A AK1 RAP1B ABLIM1 MBNL1 METTL16 NBEAL1
FBXL17 KYNU RFX3 SOAT1 MCU MUC5AC TFDP2 FCHSD2 ARID1B WDR20 GBE1 GALNT15 AP2B1 MB21D2 FNDC3A TBL1X NRP1 PCSK5 TMEM263 PDE1C SLC22A3 CHD9 TXLNA CARMIL1 SMG1
TLK1 SYNJ2 NIPBL SSR2 BRAF ACACA GSK3B RBM26 PPP6R2 ZCCHC7 TNKS EPC2 MGLL SHTN1 SMAD3 NRIP1 SPRED2 ATF7IP TMEM117 ZNF33A RIOK3 BBX CYP20A1 TAOK1 TRIO
LIMD1 CACNA1D ASPM PDE4D IBTK ZNF407 INTS10 MACROH2A1 PPIA PRR11 ZBTB20 FAM168B CNTNAP3B NCOA1 ELF2 ANXA7 BICC1 ABL1 VIM LATS1 ANTXR1 MRTFB PHF21A FBXW4 LPGAT1
WDR59 PLS1 PPP2CB LLGL2 PDPR PSME4 TXNRD1 NRAS BABAM2 TSEN2 DAPK1 NFAT5 CD46 EFNA5 TAF15 DEAF1 CRIM1 ZC3H18 PMM2 WWTR1 RPS3 UBR5 RPL29 CKAP5 CSGALNACT1
TSG101 MICU2 AMIGO2 BSG NEMF UBAP1 YWHAQ DENND1B WWOX TCP1 LRPPRC ZRANB2 ELL2 PATJ RBPMS TPM4 PKN2 ANKH BCAS3 PARVA TTC17 CDK5RAP1 RACK1 AGAP1 P4HA1
MLXIP LRBA NCEH1 CEP170 CD99L2 NR3C1 EPB41L1 VCAN SLC9A7 ACACB RPS6KA3 AFAP1 PACSIN2 CDC42BPA KCNT2 ARHGEF12 SLC4A7 RPL19 SLC6A16 HNRNPUL1 RAPH1 ABHD3 GOLGA4 P3H4 CEP95
UNK RIN3 BMPR1B ENAH SLC39A11 DNAAF9 TFPI MSI2 RPS8 ABTB2 UBE2G1 SNX8 ARHGAP21 PAIP2 RPS16 BAIAP2L1 SPG11 CUL1 GPATCH2L PDE8A TTC28 UBR1 RPS29 CA12 LRMDA
MAGI3 KIAA0319L CRLF3 CEP112 CSNK2A2 ATXN2 SMURF2 RPL37A KIRREL3 DTNBP1 NECTIN2 SAMD8 ZNRF3 PTPN4 SLC23A1 CNOT6 NR2C2 MLPH MUC5B RREB1 ANO6 CREM PDIA4 UBE2B PDSS2
WRN USP3 OPA3 APP MEF2A ADAM17 PLD3 GABRB3 SLMAP NSD2 IQCB1 GPR39 PLCH1 ATP9A GPR107 DENND5B RBL2 FAM222B COL4A5 NPAS2 PAPPA WDR41 NR2F6 TMEM123 SESTD1
ZNF532 GOLGB1 BTBD1 RAB1A PHF12 AKT3 IGF1R ALDH2 PPP1R12B DPP8 MANBA LIN9 TCF12 YEATS2 TBC1D5 ARHGEF28 ST6GAL2 PER2 SLC2A13 TBCK MARCKS SRPK2 ZNF609 NUDCD3 ERMP1

Set: A549 UNC0379 10NM 24H
